Organism: Rattus norvegicus
Source: Enrichr library TG GATES 2020
Set type: genes differentially expressed in rat or human cells and tissues after a compound
Resource: https://toxico.nibiohn.go.jp/english/

Genes (90):
Itga7, Mad2l1bp, Slc4a1, Osbpl3, Cyp2u1, Scpep1, Bdh2, Mlec, Slco1a6, Nrcam, H2-q7-ps1, Ahctf1, Zfp90, Coq5, LOC102554026, Hmox1, Eef1akmt2, Fam13a, Hdc, Cyp1a2, LOC100910237, Fam111a, Slc13a4, Atrnl1, Pde4b,
Gclm, Prcp, Golm1, Abcc3, Opn3, Rbm39, Plod1, Tceal9, C2cd5, Slc29a1, C5h1orf210, Gzma, Smad3, H1f0, Chic1, Ctps1, Ugt2b1, Ca2, Asns, Ca3, Rcan2, Spag9, Lgals3, Rpp14, LOC100366216,
Dnase2b, Prnp, Acsm2, Epb41l1, Rprm, Rt1-ec2, Akr7a3, Sat2, Ccnl2, Anxa7, Prkca, Cyp1a1, Akr1b15, Phldb2, Sgk1, Raph1, Tmed3, Nrg1, Cdkn1c, Hykk, Dock11, LOC102555400, Gsta3, Rin2, Akr1c3,
Rfc4, Fer1l5, Epha3, Abca1, Phf19, Gtpbp10, Mgst2, Abtb3, Mad1l1, Tm7sf2, IGHM, Aldh1a1, Ephx2, Phgdh, Abcb9

Gene list: 29d bucetin
